# CRCGN013_HEPG2_24H:J04

Organism: Homo sapiens
Source: Harmonizome dataset Carcinogenome Chemical Perturbation Carcinogenicity Signatures
Set type: small molecule perturbation
Association: gene-small molecule perturbation associations by differential expression of gene following small molecule perturbation
Measurement: gene expression by L1000 assay

3,3'-dimethoxybenzidine.2hcl 5.03 um perturbation at 24 h in HEPG2 (Carcinogenome)

Increased expression (52):
- PPARG (peroxisome proliferator activated receptor gamma)
- JADE2 (jade family PHD finger 2)
- STIMATE (STIM activating enhancer)
- USP6NL (USP6 N-terminal like)
- KIFBP (kinesin family binding protein)
- LCN2 (lipocalin 2)
- NOSIP (nitric oxide synthase interacting protein)
- MICALL1 (MICAL like 1)
- ADAT1 (adenosine deaminase tRNA specific 1)
- NOTCH1 (notch receptor 1)
- MROH9 (maestro heat like repeat family member 9)
- TGFBR2 (transforming growth factor beta receptor 2)
- DDX42 (DEAD-box helicase 42)
- MCUR1 (mitochondrial calcium uniporter regulator 1)
- DNAJC15 (DnaJ heat shock protein family (Hsp40) member C15)
- NDUFAF5 (NADH:ubiquinone oxidoreductase complex assembly factor 5)
- NUDT9 (nudix hydrolase 9)
- CASP10 (caspase 10)
- NUDT13 (nudix hydrolase 13)
- NPHP1 (nephrocystin 1)
- EVL (Enah/Vasp-like)
- SCN11A (sodium voltage-gated channel alpha subunit 11)
- GNA15 (G protein subunit alpha 15)
- PLA2R1 (phospholipase A2 receptor 1)
- DNMT3A (DNA methyltransferase 3 alpha)
- ASCL2 (achaete-scute family bHLH transcription factor 2)
- YTHDF1 (YTH N6-methyladenosine RNA binding protein F1)
- ZNF589 (zinc finger protein 589)
- SPRYD7 (SPRY domain containing 7)
- ZNF682 (zinc finger protein 682)
- RFPL1 (ret finger protein like 1)
- RNF170 (ring finger protein 170)
- CCDC144A (coiled-coil domain containing 144A)
- MAGEB4 (MAGE family member B4)
- KRT12 (keratin 12)
- OR1E1 (olfactory receptor family 1 subfamily E member 1)
- SLC49A3 (solute carrier family 49 member 3)
- EXOC6B (exocyst complex component 6B)
- KRT20 (keratin 20)
- OR2W1 (olfactory receptor family 2 subfamily W member 1)
- ZBP1 (Z-DNA binding protein 1)
- NIPSNAP3B (nipsnap homolog 3B)
- MMP27 (matrix metallopeptidase 27)
- RPS6KA6 (ribosomal protein S6 kinase A6)
- CTAGE1 (cutaneous T cell lymphoma-associated antigen 1)
- GLRA1 (glycine receptor alpha 1)
- SLC16A10 (solute carrier family 16 member 10)
- NPBWR2 (neuropeptides B and W receptor 2)
- ZBTB33 (zinc finger and BTB domain containing 33)
- RAVER2 (ribonucleoprotein, PTB binding 2)
- ZNF674 (zinc finger protein 674)
- ACOXL (acyl-CoA oxidase like)

Decreased expression (19):
- ST6GALNAC2 (ST6 N-acetylgalactosaminide alpha-2,6-sialyltransferase 2)
- GTPBP8 (GTP binding protein 8)
- SLC35A1 (solute carrier family 35 member A1)
- COG7 (component of oligomeric golgi complex 7)
- TRIB3 (tribbles pseudokinase 3)
- HACD3 (3-hydroxyacyl-CoA dehydratase 3)
- ITGAE (integrin subunit alpha E)
- MAP4K4 (mitogen-activated protein kinase kinase kinase kinase 4)
- MAP7 (microtubule associated protein 7)
- ETS1 (ETS proto-oncogene 1, transcription factor)
- OXA1L (OXA1L mitochondrial inner membrane insertase)
- ATP6V1D (ATPase H+ transporting V1 subunit D)
- LOC124907782 (dual specificity protein phosphatase 22)
- TLCD3A (TLC domain containing 3A)
- CCNB2 (cyclin B2)
- TUBGCP4 (tubulin gamma complex component 4)
- BBS4 (Bardet-Biedl syndrome 4)
- P2RX5 (purinergic receptor P2X 5)
- SFXN1 (sideroflexin 1)
